Organism: Homo sapiens
Source: Enrichr library LINCS L1000 Chem Pert
Set type: genes differentially expressed after treatment with a drug or compound
Resource: https://clue.io/

Up-regulated or higher (86):
- SIKE1 (suppressor of IKBKE 1)
- AGRN (agrin)
- KAZN (kazrin, periplakin interacting protein)
- CD40 (CD40 molecule)
- ZZEF1 (zinc finger ZZ-type and EF-hand domain containing 1)
- GYG2 (glycogenin 2)
- EIF1AX (eukaryotic translation initiation factor 1A X-linked)
- SOX11 (SRY-box transcription factor 11)
- ALDOB (aldolase, fructose-bisphosphate B)
- BMP10 (bone morphogenetic protein 10)
- HTR3A (5-hydroxytryptamine receptor 3A)
- HNRNPL (heterogeneous nuclear ribonucleoprotein L)
- SPAG1 (sperm associated antigen 1)
- ZNF93 (zinc finger protein 93)
- KCNK1 (potassium two pore domain channel subfamily K member 1)
- ABCA5 (ATP binding cassette subfamily A member 5)
- ZNHIT2 (zinc finger HIT-type containing 2)
- TFDP1 (transcription factor Dp-1)
- SESN1 (sestrin 1)
- PKLR (pyruvate kinase L/R)
- ZSCAN12 (zinc finger and SCAN domain containing 12)
- CMAHP (cytidine monophospho-N-acetylneuraminic acid hydroxylase, pseudogene)
- ZNHIT6 (zinc finger HIT-type containing 6)
- DRD1 (dopamine receptor D1)
- CCNF (cyclin F)
- SLC30A10 (solute carrier family 30 member 10)
- SLC14A2 (solute carrier family 14 member 2)
- CTTN (cortactin)
- PRKAR1A (protein kinase cAMP-dependent type I regulatory subunit alpha)
- N4BP2L2-IT2 (N4BPL2 intronic transcript 2)
- PODNL1 (podocan like 1)
- FN1 (fibronectin 1)
- ZNF783 (zinc finger protein 783)
- SPINK2 (serine peptidase inhibitor Kazal type 2)
- CCR3 (C-C motif chemokine receptor 3)
- PPIL2 (peptidylprolyl isomerase like 2)
- SLC3A2 (solute carrier family 3 member 2)
- CYP51A1 (cytochrome P450 family 51 subfamily A member 1)
- EDA2R (ectodysplasin A2 receptor)
- ZRSR2 (zinc finger CCCH-type, RNA binding motif and serine/arginine rich 2)
- CIZ1 (CDKN1A interacting zinc finger protein 1)
- COPE (coat protein complex I subunit epsilon)
- ZNF787 (zinc finger protein 787)
- BBX (BBX high mobility group box domain containing)
- ZNRF4 (zinc and ring finger 4)
- SYNGR3 (synaptogyrin 3)
- ZP2 (zona pellucida glycoprotein 2)
- PLXNA1 (plexin A1)
- GPAA1 (glycosylphosphatidylinositol anchor attachment 1)
- PTGDR (prostaglandin D2 receptor)
- EPOR (erythropoietin receptor)
- ZSCAN16 (zinc finger and SCAN domain containing 16)
- KEAP1 (kelch like ECH associated protein 1)
- C6orf47 (chromosome 6 open reading frame 47)
- ARID1A (AT-rich interaction domain 1A)
- ZNF839 (zinc finger protein 839)
- ZPBP (zona pellucida binding protein)
- DERA (deoxyribose-phosphate aldolase)
- PCK2 (phosphoenolpyruvate carboxykinase 2, mitochondrial)
- CALU (calumenin)
- DUSP1 (dual specificity phosphatase 1)
- HS2ST1 (heparan sulfate 2-O-sulfotransferase 1)
- PRKCH (protein kinase C eta)
- ARIH1 (ariadne RBR E3 ubiquitin protein ligase 1)
- CASP6 (caspase 6)
- CLDN15 (claudin 15)
- CD36 (CD36 molecule (CD36 blood group))
- HNRNPA3 (heterogeneous nuclear ribonucleoprotein A3)
- PXN (paxillin)
- SGF29 (SAGA complex associated factor 29)
- ZNHIT1 (zinc finger HIT-type containing 1)
- ZNF79 (zinc finger protein 79)
- ZNHIT3 (zinc finger HIT-type containing 3)
- DCAF8 (DDB1 and CUL4 associated factor 8)
- ZYX (zyxin)
- MBNL2 (muscleblind like splicing regulator 2)
- HGF (hepatocyte growth factor)
- ACKR4 (atypical chemokine receptor 4)
- RPL18 (ribosomal protein L18)
- ZNF84 (zinc finger protein 84)
- MEF2C (myocyte enhancer factor 2C)
- ATP6V0A2 (ATPase H+ transporting V0 subunit a2)
- POLR1HASP (POLR1H antisense, pseudogene)
- TERF2IP (TERF2 interacting protein)
- CLN3 (CLN3 lysosomal/endosomal transmembrane protein, battenin)
- DMWD (DM1 locus, WD repeat containing)

Down-regulated or lower (59):
- NRIP3 (nuclear receptor interacting protein 3)
- CTSE (cathepsin E)
- PHC1 (polyhomeotic homolog 1)
- PPIE (peptidylprolyl isomerase E)
- COLGALT2 (collagen beta(1-O)galactosyltransferase 2)
- ESR1 (estrogen receptor 1)
- ACO2 (aconitase 2)
- ASAP2 (ArfGAP with SH3 domain, ankyrin repeat and PH domain 2)
- EID1 (EP300 interacting inhibitor of differentiation 1)
- GOLGA1 (golgin A1)
- MTCL1 (microtubule crosslinking factor 1)
- OGT (O-linked N-acetylglucosamine (GlcNAc) transferase)
- SLC27A3 (solute carrier family 27 member 3)
- NUDT21 (nudix hydrolase 21)
- PMS2P5 (PMS1 homolog 2, mismatch repair system component pseudogene 5)
- LAP3 (leucine aminopeptidase 3)
- CDX1 (caudal type homeobox 1)
- YRDC (yrdC N6-threonylcarbamoyltransferase domain containing)
- IL22RA1 (interleukin 22 receptor subunit alpha 1)
- PTPN21 (protein tyrosine phosphatase non-receptor type 21)
- NTRK2 (neurotrophic receptor tyrosine kinase 2)
- DNASE2 (deoxyribonuclease 2, lysosomal)
- CDK16 (cyclin dependent kinase 16)
- WSB1 (WD repeat and SOCS box containing 1)
- KCNK5 (potassium two pore domain channel subfamily K member 5)
- IL16 (interleukin 16)
- AURKA (aurora kinase A)
- DKFZP434A062 (uncharacterized LOC26102)
- CD4 (CD4 molecule)
- NRXN3 (neurexin 3)
- KNG1 (kininogen 1)
- LILRA2 (leukocyte immunoglobulin like receptor A2)
- NRG1 (neuregulin 1)
- MAP3K7 (mitogen-activated protein kinase kinase kinase 7)
- LHX1 (LIM homeobox 1)
- DNAH17 (dynein axonemal heavy chain 17)
- MPZL1 (myelin protein zero like 1)
- ALDOA (aldolase, fructose-bisphosphate A)
- OGDH (oxoglutarate dehydrogenase)
- TJAP1 (tight junction associated protein 1)
- BNIP3 (BCL2 interacting protein 3)
- ASGR2 (asialoglycoprotein receptor 2)
- EZH2 (enhancer of zeste 2 polycomb repressive complex 2 subunit)
- PPIA (peptidylprolyl isomerase A)
- HMOX1 (heme oxygenase 1)
- KCNMA1 (potassium calcium-activated channel subfamily M alpha 1)
- ZWINT (ZW10 interacting kinetochore protein)
- NOX1 (NADPH oxidase 1)
- KAZN (kazrin, periplakin interacting protein)
- QKI (QKI, KH domain containing RNA binding)
- KCNK10 (potassium two pore domain channel subfamily K member 10)
- ZWILCH (zwilch kinetochore protein)
- MPP3 (MAGUK p55 scaffold protein 3)
- KDM4C (lysine demethylase 4C)
- XRCC4 (X-ray repair cross complementing 4)
- ITGA4 (integrin subunit alpha 4)
- B4GALT7 (beta-1,4-galactosyltransferase 7)
- ATP6V0A4 (ATPase H+ transporting V0 subunit a4)
- NPY (neuropeptide Y)

Gene set: CPC015 HEPG2 6H-exemestane-10.0
